Set: atractyloside-3695
Species: Homo sapiens
Database: Harmonizome dataset CMAP Signatures of Differentially Expressed Genes for Small Molecules
Set type: small molecule perturbation
Association: gene-small molecule associations by differential expression of gene following small molecule perturbation
Measurement: gene expression by microarray

Increased expression (99):
A4GNT, ACVR1B, ADAM23, ANAPC13, ARSA, ATP11A, ATP2B2, BMP7, CA5B, CARF, CASP2, CBARP, CCDC30, CD53, CD58, CELP, CEND1, CLIC5, CLPS, CRAT, CYP3A5, EFNB3, EGFR, EPHA5, EPM2A,
EXPH5, F5, FAS, FBXO31, FBXW10B, FGF4, FN1, FRMD1, FZR1, GABBR2, GM2A, GRK3, GRM2, H4C6, HCFC1, HNRNPD, HPCAL4, IGF2-AS, IL21R, IL2RB, ITPR2, IZUMO4, KAT2A, KAZN, KIF25,
KIR3DS1, KSR1, LCOR, LIPE, LSM14B, LSS, MGAT5, MLC1, MMP14, MNMIP1, MUC6, MYO15A, MYOZ1, NDUFB7, NFKB2, NFKBIB, NPTXR, NRXN3, NSUN7, NTF3, OXCT2, PBX1, PCDH11X, PCDHGA10, PGAP3,
PLEKHS1, PPP3R1, RAD50, RFX2, RGS4, RHAG, RPL10L, RUNDC3A, SCD, SERPINB10, SLC17A2, SLC17A7, SOX3, TACC1, TBC1D30, TGFA, THRB, TK2, TNS1, TSKS, VSX1, WNT16, ZFP64, ZNF362

Decreased expression (97):
ABHD17B, ADGRL2, AGO4, AGPAT4, ALPK3, AMT, ANP32A-IT1, APBB1, ARC, ARHGEF26, ARL15, ARRB2, BMP15, BTBD8, C1orf21, C1QTNF3, CA9, CCDC71, CDK20, CEP41, CLEC4E, CLTCL1, CNTN1, COL16A1, COPG2IT1,
CORO2B, CREB5, DBNDD1, DIO3, DNAH7, DOK5, DPF3, DTX2, EFNA3, ERO1B, FBXL2, FLCN, FLJ21369, FSD1, FURIN, GDPD3, GNG4, H3C11, H4C5, HERC3, HIVEP3, HOXA2, HOXC5, HROB, HSPA1L,
IL17RB, IRAK4, KCNJ8, KCTD20, LMTK2, LOC157562, LOC202181, MEFV, MEGF8, MEIS1, NACA2, NID2, NIPAL2, NOL12, NPFFR1, PAFAH2, PCDHA9, PRPH, PRR15L, PXMP4, RFPL3, RGCC, RNF122, RNF126P1, SAYSD1,
SCARA3, SCN8A, SH3TC1, SMO, SNRPN, ST6GALNAC2, SYCE1L, TAGLN3, TCEAL2, TESPA1, THRAP3, TMEM212, TRIM25, TSKU, TUBA3C, USP20, XYLT2, ZBTB22, ZNF428, ZNF611, ZNF767P, ZNF862
